Organism: Homo sapiens
Source: Harmonizome dataset Tahoe Therapeutics Tahoe 100M Perturbation Atlas
Set type: drug perturbation
Association: gene-drug perturbation associations by differential expression of gene following drug perturbation
Measurement: gene expression by RNA-seq

Increased expression (100):
PODXL DCBLD2 SERPINE1 IGFBP3 FBN1 AKAP12 NAV1 THBS2 AHNAK HSPA5 LOXL2 LOX LOC112694756 COL3A1 ADAMTS6 COL5A2 COL8A1 VIM ANXA2 PLAT FLNB LDHA FLNA AKT3 CD44
TNIP1 TPM4 AHNAK2 SEPTIN9 CTSB PLEC CALR MAP1B COL1A2 ITGB1 FRMD4A LAMC1 HIVEP3 S100A6 ITGA3 HSP90AB1 SQSTM1 TPM3 TMSB4X KLF7 SPTBN1 MYH9 DKK3 ABCA1 SOD2
APP STAT1 ATP13A3 EIF4H DPYSL3 IQGAP1 HUWE1 PGK1 TPM1 SP3 CAPN2 SLC6A6 AP2M1 UBC BHLHE40 BNIP3L CDH13 PRSS23 RNF213 RAI14 AFDN CANX AUTS2 SLC39A11 PSD3
SUCNR1 CD59 FTH1 EHBP1 TFPI HLA-E CD99 YWHAQ CCND1 DPYSL2 COL4A2 NHS SERPINB6 TUBB HDLBP KIFAP3 MPRIP MSN HNRNPA2B1 ADAR PALM2AKAP2 ITGA2 CDK6 LPP MX2

Decreased expression (100):
- MT2A (metallothionein 2A)
- TMSB10 (thymosin beta 10)
- PTMA (prothymosin alpha)
- GAPDH (glyceraldehyde-3-phosphate dehydrogenase)
- WSB1 (WD repeat and SOCS box containing 1)
- TIMP2 (TIMP metallopeptidase inhibitor 2)
- MARCKS (myristoylated alanine rich protein kinase C substrate)
- RHOBTB3 (Rho related BTB domain containing 3)
- SLC25A37 (solute carrier family 25 member 37)
- IFIT2 (interferon induced protein with tetratricopeptide repeats 2)
- TRIO (trio Rho guanine nucleotide exchange factor)
- PRKAG2 (protein kinase AMP-activated non-catalytic subunit gamma 2)
- FTL (ferritin light chain)
- NUCKS1 (nuclear casein kinase and cyclin dependent kinase substrate 1)
- RPS19 (ribosomal protein S19)
- RIGI (RNA sensor RIG-I)
- KMT2E (lysine methyltransferase 2E (inactive))
- RPS6 (ribosomal protein S6)
- RBM25 (RNA binding motif protein 25)
- ABI3BP (ABI family member 3 binding protein)
- LUC7L3 (LUC7 like 3 pre-mRNA splicing factor)
- RBM39 (RNA binding motif protein 39)
- JMJD1C (jumonji domain containing 1C)
- DLG1 (discs large MAGUK scaffold protein 1)
- SPAG9 (sperm associated antigen 9)
- JUN (Jun proto-oncogene, AP-1 transcription factor subunit)
- RBMS3 (RNA binding motif single stranded interacting protein 3)
- PNISR (PNN interacting serine and arginine rich protein)
- RPL36 (ribosomal protein L36)
- TSC22D2 (TSC22 domain family member 2)
- TLE4 (TLE family member 4, transcriptional corepressor)
- RPL23 (ribosomal protein L23)
- ARID4B (AT-rich interaction domain 4B)
- RPL28 (ribosomal protein L28)
- TTC3 (tetratricopeptide repeat domain 3)
- ANKRD12 (ankyrin repeat domain 12)
- ZSWIM6 (zinc finger SWIM-type containing 6)
- MT1X (metallothionein 1X)
- RPLP2 (ribosomal protein lateral stalk subunit P2)
- ESYT2 (extended synaptotagmin 2)
- RPLP1 (ribosomal protein lateral stalk subunit P1)
- FOSL1 (FOS like 1, AP-1 transcription factor subunit)
- STC1 (stanniocalcin 1)
- ABL2 (ABL proto-oncogene 2, non-receptor tyrosine kinase)
- RPL32 (ribosomal protein L32)
- GBE1 (1,4-alpha-glucan branching enzyme 1)
- UGCG (UDP-glucose ceramide glucosyltransferase)
- CD109 (CD109 molecule)
- GPHN (gephyrin)
- RPS6KA2 (ribosomal protein S6 kinase A2)
- MDM2 (MDM2 proto-oncogene)
- ZNF292 (zinc finger protein 292)
- TRA2A (transformer 2 alpha homolog)
- ADM (adrenomedullin)
- PTPRM (protein tyrosine phosphatase receptor type M)
- IFI16 (interferon gamma inducible protein 16)
- RPL31 (ribosomal protein L31)
- ZNF462 (zinc finger protein 462)
- RPL9 (ribosomal protein L9)
- LIMCH1 (LIM and calponin homology domains 1)
- ZC3HAV1 (zinc finger CCCH-type containing, antiviral 1)
- LOC102724023 (glutamine amidotransferase class 1 domain containing 3B)
- RPL35A (ribosomal protein L35a)
- RPS6KC1 (ribosomal protein S6 kinase C1)
- RYBP (RING1 and YY1 binding protein)
- LCOR (ligand dependent nuclear receptor corepressor)
- PRRC2C (proline rich coiled-coil 2C)
- CALD1 (caldesmon 1)
- COPA (coat protein complex I subunit alpha)
- HNRNPH1 (heterogeneous nuclear ribonucleoprotein H1)
- RAB7A (RAB7A, member RAS oncogene family)
- HDAC9 (histone deacetylase 9)
- SEC61G (SEC61 translocon subunit gamma)
- IFITM1 (interferon induced transmembrane protein 1)
- SEC24A (SEC24 homolog A, COPII component)
- MLLT3 (MLLT3 super elongation complex subunit)
- MSANTD3 (Myb/SANT DNA binding domain containing 3)
- MNT (MAX network transcriptional repressor)
- ANKRD30B (ankyrin repeat domain 30B)
- ERBIN (erbb2 interacting protein)
- RPL19 (ribosomal protein L19)
- PDE10A (phosphodiesterase 10A)
- IARS1 (isoleucyl-tRNA synthetase 1)
- BBX (BBX high mobility group box domain containing)
- MSI2 (musashi RNA binding protein 2)
- CAMK2D (calcium/calmodulin dependent protein kinase II delta)
- PABPN1 (poly(A) binding protein nuclear 1)
- ENO2 (enolase 2)
- INTS6 (integrator complex subunit 6)
- MKLN1 (muskelin 1)
- RREB1 (ras responsive element binding protein 1)
- MTDH (metadherin)
- IFIH1 (interferon induced with helicase C domain 1)
- HELZ (helicase with zinc finger)
- CADM1 (cell adhesion molecule 1)
- NKTR (natural killer cell triggering receptor)
- EGR1 (early growth response 1)
- RPS8 (ribosomal protein S8)
- HIVEP2 (HIVEP zinc finger 2)
- MTCL1 (microtubule crosslinking factor 1)

Set: Phenytoin (sodium)_A-172
Phenytoin (sodium) perturbation in A-172 cell line (Tahoe Therapeutics)
